Organism: Homo sapiens
Source: Enrichr library LINCS L1000 Chem Pert
Set type: genes differentially expressed after treatment with a drug or compound
Resource: https://clue.io/

Up-regulated or higher (31):
- ALG12 (ALG12 alpha-1,6-mannosyltransferase)
- AMACR (alpha-methylacyl-CoA racemase)
- ANK2 (ankyrin 2)
- AP3S2 (adaptor related protein complex 3 subunit sigma 2)
- ARHGAP19 (Rho GTPase activating protein 19)
- BHLHE40 (basic helix-loop-helix family member e40)
- BIRC2 (baculoviral IAP repeat containing 2)
- C5 (complement C5)
- CA4 (carbonic anhydrase 4)
- CCDC144A (coiled-coil domain containing 144A)
- CCT6A (chaperonin containing TCP1 subunit 6A)
- CCT8L2 (chaperonin containing TCP1 subunit 8 like 2)
- CEP76 (centrosomal protein 76)
- ERG (ETS transcription factor ERG)
- ESR1 (estrogen receptor 1)
- GRN (granulin precursor)
- GTF2H3 (general transcription factor IIH subunit 3)
- HDAC6 (histone deacetylase 6)
- HK1 (hexokinase 1)
- HMBS (hydroxymethylbilane synthase)
- KIF5C (kinesin family member 5C)
- KIR3DL3 (killer cell immunoglobulin like receptor, three Ig domains and long cytoplasmic tail 3)
- MTCL1 (microtubule crosslinking factor 1)
- PLP1 (proteolipid protein 1)
- PLS1 (plastin 1)
- PTK2B (protein tyrosine kinase 2 beta)
- RRP1B (ribosomal RNA processing 1B)
- SERPINB3 (serpin family B member 3)
- SLC38A6 (solute carrier family 38 member 6)
- SMNDC1 (survival motor neuron domain containing 1)
- SQLE (squalene epoxidase)

Down-regulated or lower (14):
- WNT7A (Wnt family member 7A)
- CBFA2T2 (CBFA2/RUNX1 partner transcriptional co-repressor 2)
- HBS1L (HBS1 like translational GTPase)
- ABHD2 (abhydrolase domain containing 2, acylglycerol lipase)
- HFE (homeostatic iron regulator)
- PKLR (pyruvate kinase L/R)
- ANGPT2 (angiopoietin 2)
- BMAL1 (basic helix-loop-helix ARNT like 1)
- ARID5B (AT-rich interaction domain 5B)
- RXYLT1 (ribitol xylosyltransferase 1)
- ABCE1 (ATP binding cassette subfamily E member 1)
- ADCK2 (aarF domain containing kinase 2)
- WSB2 (WD repeat and SOCS box containing 2)
- AKR1C1 (aldo-keto reductase family 1 member C1)

Gene set: CPC006 HA1E 6H-BRD-K89692698-160.0
